Rat femur 30 weeks vs 56 weeks GDS509 aging:272
Rattus norvegicus, Enrichr library Aging Perturbations from GEO

Study: GDS509
Set type: genes differentially expressed between older and younger samples
Resource: http://www.ncbi.nlm.nih.gov/geo/

Up-regulated or higher (455):
Acaa2, Acan, Acta2, Actc1, Actg1, Actn2, Agrn, Ahnak, Ak3, Akt1, Alad, Alas2, Aldh2, Alox15, Alpl, Anxa1, Anxa6, Ap1s1, Ap2m1, Aph1a, Aplp2, App, Aprt, Aqp1, Arf1,
Arf4, Arf5, Arf6, Arl4a, Arl6ip4, Arpc1b, Arpc4, Arsb, Asph, Aspn, Atosb, Atp5f1b, Atp5f1c, Atp5f1d, Atp5f1e, Atp5mc2, Atp5pb, Atp6ap1, Atp6v0a1, Atp6v0c, Atp6v1a, Atp6v1c1, Atp6v1d, Atp6v1f, Auh,
B2m, Bax, Becn1, Bgn, Bnip3l, Bsg, Btg1, C1r, Calm2, Calr, Capg, Capns1, Capza1, Cav1, Cd200, Cd48, Cd59b, Cd63, Cd81, Cd82, Cd9, Cdipt, Cdk4, Cfd, Cfl1,
Chkb, Churc1, Ckb, Clta, Cltc, Cluh, Cma1, Cnn3, Cnppd1, Col12a1, Col1a2, Col5a1, Col5a2, Comp, Copz1, Cox4i2, Cox7a2l, Cpa3, Cpsf7, Mcpt1, Creg1, Crip2, Crispld2, Crtap, Cst3,
Cstb, Ctbp1, Ctsb, Ctsl, Cxcl14, Dad1, Dapk2, Dcn, Ddx39b, Ddx3x, Dnm1, Drd3, Dynll1, Ech1, Eef1g, Eef2, Egr1, Ehmt2, Eif2b2, Eif2s3, Eif3b, Eif4g2, Eln, Eloc, Emb,
Emp1, Eno1, Ercc1, Ezr, F2r, Fabp3, Fabp4, Fabp6, Fau, Fcgrt, Flot1, Fmod, Fn1, Foxn3, Fstl1, Fth1, Ftl1, Fuca1, Furin, Fyn, Gabarap, Gabarapl2, Galm, Gas6, Gdi1,
Gdi2, Glul, Gnai2, Gnb2, Gng10, Gng5, Gns, Golga2, Gpc1, Grb10, Grina, Grn, Gusb, H1f0, H2az1, Hbb-b1, Hmgb1, Hmgb1-ps33, Hmgb2, Hmox1, Hnrnpa2b1, HNRNPA3-PS1, Hnrnpab, Hnrnpc, Hnrnpk,
Hspa8, Ibsp, Id2, Id3, Idh3g, Ifitm3, Igf1, Igfbp6, Inf2, Itgb1, Itm2b, Itpr3, Jup, Kank2, Klhl41, Lamc1, Lamtor1, Lbh, Lcp2, Lep, Lgals1, Lgals3, Litaf, Lmna, Kiaa0040,
LOC100361879, LOC100363671, Rbm39, LOC257642, Hba-a3, LOC683399, H2az2, Stmp1, Lox, Loxl1, Lpl, Lum, Man2b1, Man2c1, Map1lc3a, Maz, Metap2, Metrnl, Mfge8, Mgp, Mmp13, Mmp14, Mmp2, Mmp9, Morf4l2,
Mpst, Mt2, Mt3, Myadm, Mycbp2, Myh3, Myh7, Myl6, Myl6b, Naca, Nbl1, Ncoa4, Ndrg2, Ndufc2, Nfyc, Ninj1, Nnt, Ca2, Nrp1, Nucb1, Nxf1, Oaz1, Olr1469, P4hb, Nupr1,
Paics, Papss1, Papss2, Pcna, Pdlim1, Pdyn, Pea15, Pf4, Pfn1, Pgam1, Pgk1, Pigl, Pitpna, Plec, Plin2, Plk1, Plod2, Plod3, Pmepa1, Pnn, Postn, Ppp1cb, Ppp1cc, Ppp2ca, Ppp2r1a,
Ppp2r5a, Ppt1, Prdx2, Prdx3, Prkar1a, Prnp, Psma7, Psmb3, Psme4, Ptgfrn, Ptma, Ptov1, Ptp4a1, Pttg1ip, Rab11fip3, Rab12, Rab6a, Rabac1, Rack1, Raf1, Rap1b, Rbm25, Rcn3, Bacc1, Adissp,
Hmgb2l2, RGD1564318, Cd36l1, Rhd, Rhob, Rpl10a, Rpl11, Rpl12, Rpl13a, Rpl15, Rpl17-ps1, Rpl18, Rpl18a, Rpl19, Rpl21, Rpl22, Rpl24, Rpl27, Rpl27a, Rpl28, Rpl29, Rpl3, Rpl30, Rpl35, Rpl36,
Rpl36al1, Rpl37, Rpl39, Rpl4, Rpl41, Rpl5, Rpl9, Rplp0, Rpn2, Rps10, Rps12, Rps14, Rps15, Rps17, Rps18, Rps2, Rps21, Rps23, Rps26, Rps29, Rps3a, Rps4x, Rps7, Rps9, Rpsa,
Rsad2, RT1-A2, RT1-CE16, RT1-Da, RT1-A, S100a10, S100a4, Sart3, Scd, Sdc4, Sdcbp, Sdha, Sec11a, Sec61b, Sec62, Selenop, Selenow, Serinc3, Serinc5, Serpine1, Serpine2, Sirt2, Slc16a1, Slc25a1, Slc25a3,
Slc25a51, Slc29a1, Slc40a1, Slc4a1, Slc6a8, Smc4, Snrpel1, Sod1, Sparc, Sparcl1, Spp1, Spry1, Srpx, Srsf11, Srsf2, Srsf5, Ssr3, Ssr4, Stk10, Stk38, Svbp, Svil, Taldo1, Tars1, Tbc1d2b,
Tbce, Tbk1, Tcn2, Thbs4, Thrsp, Timp1, Timp2, Tjp1, Tln1, Tmbim6, Tmed10, Tmed2, Tmem47, Tmem59, Tmsb10, Tmsb4x, Tnk2, Tnn, Tnnt3, Tns3, Tomm6, Tpsab1, Tpsb2, Tpt1, Trim54,
Trim8, Tsc22d1, Tspan3, Tspo, Ttc3, Tuba1b, Tubb5, Txn2, Uaca, Uba52, Ubac2, Ubr5, Ugdh, Use1, Usp19, Vat1, Vmp1, Vps29, Xdh, Ybx3, Ywhab, Ywhag, Ywhah, Ywhaz, Zfand6,
Zfp36, Zfp36l1, ZH16, Znrf1, Zranb2

Down-regulated or lower (145):
Hsp90ab1, Mpc1, Pygm, Ly6c, Actb, Akr1a1, HBA1, Ndufab1, Hspb1, Tuba1a, Ndufa8, Ubb, S100a9, Cd74, mt-Co3, Rpl32l3, mt-Atp6, Cox8b, Cdc42bpb, Ratnp-3b, Np4, Anxa2, Ptp4a2, Flot2, mt-Co2,
Pkm, Rps5, Atp1b3, Cyc1, Ndufb2, Uqcrc2, mt-Cytb, Myl2, Ppib, Eef1a2, Rpl17, mt-Nd1, Rps16, mt-Nd4, Coxfa4, Acta1, Asb2, Gapdh, Atp2a1, Myl1, Lgals9, Gpx3, Park7, Cox7b, Ndufs6,
Cox4i1, Lyz2, Bin1, Mybpc2, Gpx1, Slc25a5, Myl11, Ampd1, Hsp90aa1, Pdlim3, Ndufa3, Tnnc2, Mgst3, Acadm, Ppia, mt-Nd2, Pgam2, Ybx1, Apoe, Cryab, Rpl31, Mybph, Gpx4, Atp5mc1, RT1-Cl,
Vim, Rpl7a, Uqcrfs1, Pomp, Rpl3l, Akr1b1, Col3a1, Pvalb, Ndufb9, Itga1, Ctsk, Bag6, Ndufb6, Ndufa5, Cox8a, Ppp1r1a, Atp5pd, Bglap, Tpm1, Ndufb8, Hbb-b1, Pfkm, Rrad, Idh2, LOC501503,
Neb, Col1a1, Cox5a, C4b, Rps24l7, Ndufb3, Tecr, Serpinh1, Ndufs7, Omd, Cyba, LOC100363434, Ndufv2, mt-Co1, RT1-T24-4, Hspb6, Ndufa9, Hnrnpf, Lgals3bp, Myh4, mt-Nd5, Slc25a4, Ccng1, Csrp3, Cox5b,
Pabpc4, Ckm, Tnni2, Rplp2, Myh1, Pdia6, Des, Ubc, Cox6b1, Mdh1, Ndufa6, Ca3, Tcap, H19, Aldoa, Ckmt2, Cox6a2, Colq, Rps27a, Rpl12l2
